# CPC012 A549 6H-a8674-10.0

Organism: Homo sapiens
Source: Enrichr library LINCS L1000 Chem Pert
Set type: genes differentially expressed after treatment with a drug or compound
Resource: https://clue.io/

Up-regulated or higher (77):
- ACKR4 (atypical chemokine receptor 4)
- ADH5 (alcohol dehydrogenase 5 (class III), chi polypeptide)
- AFF1 (ALF transcription elongation factor 1)
- AHCYL2 (adenosylhomocysteinase like 2)
- AKAP17A (A-kinase anchoring protein 17A)
- APEH (acylaminoacyl-peptide hydrolase)
- APOA1 (apolipoprotein A1)
- ARHGAP28 (Rho GTPase activating protein 28)
- ATOSB (atos homolog B)
- ATXN2L (ataxin 2 like)
- AVEN (apoptosis and caspase activation inhibitor)
- BTF3P11 (basic transcription factor 3 pseudogene 11)
- C11orf71 (chromosome 11 open reading frame 71)
- CAPRIN1 (cell cycle associated protein 1)
- CASP1 (caspase 1)
- CBLL1 (Cbl proto-oncogene like 1)
- CCND1 (cyclin D1)
- CD7 (CD7 molecule)
- CEBPZ (CCAAT enhancer binding protein zeta)
- CLEC16A (C-type lectin domain containing 16A)
- CMAS (cytidine monophosphate N-acetylneuraminic acid synthetase)
- COCH (cochlin)
- COLQ (collagen like tail subunit of asymmetric acetylcholinesterase)
- DOCK9 (dedicator of cytokinesis 9)
- EHD2 (EH domain containing 2)
- FAM149B1 (family with sequence similarity 149 member B1)
- HSPG2 (heparan sulfate proteoglycan 2)
- HTR2C (5-hydroxytryptamine receptor 2C)
- HTR3A (5-hydroxytryptamine receptor 3A)
- HUNK (hormonally up-regulated Neu-associated kinase)
- HUS1 (HUS1 checkpoint clamp component)
- IGFALS (insulin like growth factor binding protein acid labile subunit)
- IGFBP1 (insulin like growth factor binding protein 1)
- IGFBP2 (insulin like growth factor binding protein 2)
- INPP5B (inositol polyphosphate-5-phosphatase B)
- IRF5 (interferon regulatory factor 5)
- ITGA4 (integrin subunit alpha 4)
- ITGB3 (integrin subunit beta 3)
- KAT6B (lysine acetyltransferase 6B)
- KCND2 (potassium voltage-gated channel subfamily D member 2)
- KIF18B (kinesin family member 18B)
- LEPR (leptin receptor)
- LIMCH1 (LIM and calponin homology domains 1)
- MCTP1 (multiple C2 and transmembrane domain containing 1)
- MFNG (MFNG O-fucosylpeptide 3-beta-N-acetylglucosaminyltransferase)
- MSX1 (msh homeobox 1)
- MTMR1 (myotubularin related protein 1)
- MVB12B (multivesicular body subunit 12B)
- NEU2 (neuraminidase 2)
- NPAS2 (neuronal PAS domain protein 2)
- NPM1 (nucleophosmin 1)
- NPRL3 (NPR3 like, GATOR1 complex subunit)
- NR2F6 (nuclear receptor subfamily 2 group F member 6)
- NR3C1 (nuclear receptor subfamily 3 group C member 1)
- NRP1 (neuropilin 1)
- NUP133 (nucleoporin 133)
- PDIA6 (protein disulfide isomerase family A member 6)
- PIP4K2A (phosphatidylinositol-5-phosphate 4-kinase type 2 alpha)
- PRCP (prolylcarboxypeptidase)
- PRDM5 (PR/SET domain 5)
- PTPN21 (protein tyrosine phosphatase non-receptor type 21)
- RFC5 (replication factor C subunit 5)
- RTN3 (reticulon 3)
- SHTN1 (shootin 1)
- SLC5A6 (solute carrier family 5 member 6)
- SOS2 (SOS Ras/Rho guanine nucleotide exchange factor 2)
- ST3GAL6 (ST3 beta-galactoside alpha-2,3-sialyltransferase 6)
- SYNRG (synergin gamma)
- SYTL2 (synaptotagmin like 2)
- TAF6 (TATA-box binding protein associated factor 6)
- TAX1BP1 (Tax1 binding protein 1)
- TFPI (tissue factor pathway inhibitor)
- TRIM13 (tripartite motif containing 13)
- VIPAS39 (VPS33B interacting protein, apical-basolateral polarity regulator, spe-39 homolog)
- WFDC8 (WAP four-disulfide core domain 8)
- ZBTB24 (zinc finger and BTB domain containing 24)
- ZWILCH (zwilch kinetochore protein)

Down-regulated or lower (44):
- EED (embryonic ectoderm development)
- DRAP1 (DR1 associated protein 1)
- ERAP1 (endoplasmic reticulum aminopeptidase 1)
- ARL4C (ARF like GTPase 4C)
- CACNB1 (calcium voltage-gated channel auxiliary subunit beta 1)
- GPATCH8 (G-patch domain containing 8)
- GPAA1 (glycosylphosphatidylinositol anchor attachment 1)
- AIMP2 (aminoacyl tRNA synthetase complex interacting multifunctional protein 2)
- EHMT1 (euchromatic histone lysine methyltransferase 1)
- RNPS1 (RNA binding protein with serine rich domain 1)
- EVA1B (eva-1 homolog B)
- BAX (BCL2 associated X, apoptosis regulator)
- DEPDC5 (DEP domain containing 5, GATOR1 subcomplex subunit)
- TP53BP1 (tumor protein p53 binding protein 1)
- PHGDH (phosphoglycerate dehydrogenase)
- DDR1 (discoidin domain receptor tyrosine kinase 1)
- SCARB1 (scavenger receptor class B member 1)
- CGGBP1 (CGG triplet repeat binding protein 1)
- EML3 (EMAP like 3)
- PIK3R4 (phosphoinositide-3-kinase regulatory subunit 4)
- EIF1AX (eukaryotic translation initiation factor 1A X-linked)
- CDV3 (CDV3 homolog)
- DLK2 (delta like non-canonical Notch ligand 2)
- EHD1 (EH domain containing 1)
- APOB (apolipoprotein B)
- DAXX (death domain associated protein)
- ARF6 (ARF GTPase 6)
- GPC1 (glypican 1)
- APBB2 (amyloid beta precursor protein binding family B member 2)
- HLA-DRA (major histocompatibility complex, class II, DR alpha)
- CCND3 (cyclin D3)
- RNMT (RNA guanine-7 methyltransferase)
- PTK2B (protein tyrosine kinase 2 beta)
- SCRN1 (secernin 1)
- CASKIN2 (CASK interacting protein 2)
- APOBR (apolipoprotein B receptor)
- AMZ2 (archaelysin family metallopeptidase 2)
- ERLIN1 (ER lipid raft associated 1)
- CCL5 (C-C motif chemokine ligand 5)
- DHX30 (DExH-box helicase 30)
- FOXG1 (forkhead box G1)
- KIF14 (kinesin family member 14)
- SGF29 (SAGA complex associated factor 29)
- ITGAE (integrin subunit alpha E)
